Bronchial Organoids Sars-Cov-2 Research GSE150819 5
Homo sapiens, Enrichr library RNAseq Automatic GEO Signatures Human

Study: GSE150819
Set type: genes differentially expressed between conditions of a GEO RNA-seq study

Up-regulated or higher (250):
AARS1, AC013461.1, ADAM8, ADCY3, ADM, ADM2, AGPAT5, AIFM2, ALDH1L2, ANKRD12, ANXA3, AP1AR, AREG, ARG2, ARHGAP29, ARK2C, ASNS, ATF3, ATF4, ATP13A3, ATP2B1, AVPI1, AZI2, BDP1, BNIP3,
BOD1L1, BRI3, CA12, CAMK2N1, CAMSAP2, CBS, CBX4, CCDC88A, CD55, CDC25B, CDCP1, CEBPG, CHAC1, CKMT1A, CKMT1B, CLDND1, CLGN, CLMB, COTL1, CSGALNACT2, CTH, DDIT3, DDIT4, DDX10, DDX21,
DNAJB9, DNAJC10, DNAJC2, DST, DUSP1, DUSP5, E2F7, EEA1, EHBP1, EIF1, EIF2S2, EIF4EBP1, EIF5B, ELOVL7, EPRS1, EREG, ERN1, ERRFI1, ESF1, ESRP1, ETS1, ETV5, FBN2, FERMT2, FHL1,
FKBP10, FKBP5, FOSB, FOSL1, FOXA2, FTL, FYN, G0S2, GADD45A, GARS1, GBE1, GCLC, GFPT1, GOLGA4, GPCPD1, GPSM2, GRPEL2, GTPBP2, HAUS6, HBEGF, HERPUD1, HK2, HMGB2, HNRNPH3, HPSE,
HSP90B1, HSPA13, HSPA5, HSPA9, HSPD1, HYOU1, IARS1, IER3, IFRD1, IL1A, IL33R, IL6R, IRS2, JDP2, JMJD1C, KCMF1, KCNG1, KCNMA1, KLF9, KTN1, LAMP3, LARP1B, LARS1, LINC02693, LINC03040,
MALT1, MAP1B, MAP1LC3B, MAP2K1, MAPK6, MARS1, MCTP1, ME1, ME2, MET, METTL5, MINDY2, MOCOS, MPHOSPH6, MT1E, MT2A, MTHFD1L, MTHFD2, MTIF2, NAMPT, NARS1, NIBAN1, NRBF2, NRG1, NRP1,
NSMAF, NSRP1, NT5E, NUP58, NUPR1, ODC1, OSTM1, PAWR, PCDHAC2, PCGF5, PCK2, PCNP, PDE7A, PDIA5, PDIA6, PDP1, PER1, PFDN2, PGM3, PHEX, PHGDH, PHLDA1, PNLIPRP3, PPIG, PPP1R15A,
PRNP, PROCR, PSAT1, PTP4A1, PVR, PYCR1, PYROXD1, QSOX2, RAB32, RABGGTB, RAD50, RASA2, RESF1, RIF1, RNF6, ROCK1, ROCK2, RPL22L1, RPS6KA2, SCFD1, SEC61G, SEC63, SEL1L, SERPINE2, SGTB,
SH2D5, SLC16A1, SLC20A2, SLC22A15, SLC25A36, SLC2A3, SLC39A14, SLC3A2, SLC4A7, SLC6A15, SLC7A1, SLC7A11, SLC7A5, SMC3, SMC6, SNHG32, SNX24, SPIRE1, SQSTM1, SRP72, SRXN1, SSR3, STC2, STK3, TAF1D,
TARS1, TCEA1, TFCP2L1, TIPARP, TOM1L1, TOP1, TPBG, TRIB3, TRIM25, TSC22D3, TSEN15, TUBE1, TXNDC12, TXNRD1, UPP1, USP25, VEGFA, WDR41, XPOT, YARS1, ZC3H13, ZC3H15, ZCCHC9, ZFAND1, ZNF83

Down-regulated or lower (250):
A4GALT, ABCA13, ABR, ACAP3, ACKR3, ADGRF1, AGR2, ALDH1A1, ANKRD65, ANXA8, ANXA8L1, APOL1, APOL2, AQP3, AQP5, ARHGEF10L, ARHGEF37, ATP12A, ATP13A4, ATP1B1, B4GALT5, BCL6, BID, BPIFB1, C3,
CAMK1D, CAPN5, CAPS, CAT, CCDC3, CCDC9B, CCND1, CD74, CDC42BPG, CDC42EP4, CDH6, CDKN2B, CEACAM5, CEACAM6, CELSR2, CFB, CGN, CHP2, CHST6, CHST9, CKB, CLDN4, CLIC6, CLSTN3, COL1A1,
COL27A1, COL5A2, CRABP2, CSPG4, CSTB, CTSC, CX3CL1, CXCL1, CXCL17, CXCL6, CXCL8, CXXC5, DENND2B, DHRS3, DHRS9, DPYSL3, DTX4, DUOX1, DUOX2, DUOXA1, ELF3, ENC1, EPB41L1, EPHA4, EPHB2,
EPHX1, EPS8L1, ERBB2, ERBB3, FBXO32, FHDC1, FN1, GABRE, GABRP, GGT6, GLUL, GNE, GOLM1, GPD1L, GPRC5A, GSN, H2AC6, HAS3, HEG1, HS6ST1, HSPA1B, HSPB1, ID1, ID3, IGFBP3,
IKBKE, INAVA, INSR, ISYNA1, ITGB6, IVL, KIAA0513, KRT13, KRT15, KRT23, KRT4, LAYN, LBH, LCN2, LIF, LIPH, LRATD1, LTBP2, LTBP3, LY6D, LYPD3, MAF, MAGED1, MANSC1, MARCKS,
MARCKSL1, MDK, MFGE8, MICALL2, MIMS2, MMP10, MMP13, MMP2, MMP9, MRC2, MUC1, MUC16, MUC20, MUC4, MXD4, MXRA5, MYH14, NBEAL2, NDRG2, NEDD9, NOTCH3, NRARP, NTN1, NYNRIN, OLFML2A,
P2RY2, PADI1, PAPLN, PBXIP1, PDPN, PI3, PIGR, PIK3IP1, PIK3R3, PLEKHA7, PLXNB2, PMEPA1, PRICKLE4, PROM2, PRXL2B, PSCA, RAB11FIP1, RDH10, RFX5, RHCG, RHOV, RIPK4, ROGDI, S100A8, S100A9,
SACK1A, SCD5, SEC14L2, SELENBP1, SERPINB1, SERPINB2, SERPINB3, SERPINB4, SGK1, SGSM2, SIPA1L3, SLC15A2, SLC37A1, SLC44A4, SMAD3, SORBS2, SOX2, SOX4, SOX9, SPARC, SPINK5, SPOCK1, SPON2, SPRR3, ST6GAL1,
ST6GALNAC1, STING1, STRA6, SUSD6, TCN1, TENM4, TGFB2, TGFBI, TGM2, TINAGL1, TJP3, TM4SF1, TMC5, TMEM132A, TMEM184A, TMEM45A, TMEM63A, TMPRSS2, TMPRSS4, TMT1A, TNFAIP2, TNFRSF14, TNFSF10, TNFSF13, TNS3,
TOM1L2, TP53I11, TPM1, TRIM16, TRIM22, TSPAN1, TSPAN15, TTC9, TTYH3, TUBA1A, TUBB3, UBA7, UCP2, UPK1B, USP54, VANGL2, VILL, VIM, VTCN1, WFDC2, WNK2, WNT10A, ZC3H12A, ZMIZ2, ZMYM3
